# Sulfadiazine-1170 mg/kg in Water-Rat-Kidney-1d

Organism: Rattus norvegicus
Source: Enrichr library DrugMatrix
Set type: genes differentially expressed in rat or human cells and tissues after a compound
Resource: https://ntp.niehs.nih.gov/drugmatrix/

Up-regulated or higher (352):
Dusp3 RGD1561181 Maf1 Glmp Hsf1 Tln2 Ces1c Echs1 Grn Lamtor1 Gosr1 Rrp7a Canx Ptpn11 Spp1 Slc7a12 Atp5f1a Rtl8a Ppp1cc Wls Vdac2 Tspan3 Popdc2 Cth Sec31a
Slc22a2 Ptger3 Dsp Jkamp Abhd14b Gnb1 Tcp1 Ubqln1 Atp6v1a Ppfibp1 Calm3 Col4a1 Gstp1 Klk1b3 Pck1 H1f0 C10h5orf15 Ctdsp1 Ldhb Sptbn1 Pyroxd2 Sert1 Slc25a33 Atp6ap2 Agxt2
Bri3 Pgap6 Fmo3 Psmd2 Higd2a Olr1 Npm1 Sypl1 Sdhd Pawr Acadm Stard7 Rbpms2 Col18a1 Taldo1 Cpq Uso1 Glul Eif4g2 Pabir1 Cela1 Chpt1 Pgam1 Sostdc1 Agrn
Cdo1 Lrpap1 Slc25a10 Hmgn1 Tpt1 Tep1 Pecr Atp5f1d Rad23b Septin4 Umod Rhoa Slk Mtpn Unc5a Ccdc80 Cux1-ps1 Rida Hnrnpa1 Sumo3 Tacr1 Ephx1 Nnt Bzw1 Cd74
Msh2 Hsd11b2 Smad4 Shisa5 Aqp4 Mbd3 Mtmr6 Snx3 Ctbp1 Suclg1 Furin Copg1 Rita1 Manba Hnmt S100a4 Stradb Cyp4a8 Clic4 Ppp2ca Bex3 Ccdc47 Minpp1 Nherf1 Nedd4
Ninj1 Psat1 Sap30bp Pcbp1 Ppp1cb Psma1 Hsbp1 Pccb Bgn Tjp1 Slc4a11 Gpha2 Smagp S100b Ppp2r1b Plekhb2 Rraga Itm2c Epcam Gstt3 Nudt4 Acta2 Smad5 Sf3b2 Srsf5
Anxa5 Cox18 Slco1a1 Cxcl12 Slc37a4 Rmnd5a Dhtkd1 Slco4a1 Macir Bckdk Atad1 Slc38a2 C1qbp Cyp1a1 Myh9 Slc22a5 Rheb L1cam LOC100910973 Id3 Abhd14a Cycs Dstn Ppp2cb Slc3a1
Plau P4hb Adss2 Ppm1b Tsc22d1 Smpd1 Gclc Fh Slc27a2 Coa5 Pnpla2 Ndufa3 Upb1 Ctsd Pgrmc1 Sh3bgrl3 Clcnka Rere Cnpy3 Snw1 Adi1 Sdcbp Tmem50b Aifm1 Nit1
Atp5mc2 Folr1 Cmpk1 Hnrnpk Slc6a18 Gatm Ewsr1 Csrp1 Gpx3 C17h6orf62-ps1 Btbd2 Dpp4 Aadat Ctsc Rnps1 Eci3 Rbm8a Uqcrh Tmed9 Smim7 Tgm2 Dusp2 Degs1 Cyb5a Perp
Ciapin1 Anpep Sec22b Inpp5b Pgk1 Ezr Fahd1 Dio1 Pdk2 Hibadh Mdh1 Ndfip1 Mgp Sgta Slc48a1 S100a1 Plet1 Acox1 Atp1b3 Mag Rab29 Isyna1 Zfp638 Pnp Pah
LOC685548 Igfbp5 Tram1 Spp2 Bkgd Pls3 Itgb1 Pbld1 Ceacam9 Cryab Rpl29 Kdelr1 Mllt6 Rnf5 Nrep Slc7a7 Gabarap Mbtps1 Kiaa1191 Barhl1 Copa Tacstd2 Rnpep Pttg1ip Bcap31
Ethe1 Vamp2 Col4a5 Cx3cl1 Mrfap1 Cltc Ivns1abp Eef1g Prdx1 Etnk1 Lamp1 RT1-Da Micos10 Arid2 Tmbim6 Thada Vdac3 Ndrg1 Tpm4 Tprg1l Egf Cd48 Atp6v0e2 Ak4 Comt
Tmed2 Aspg Slc25a3 Dusp7 Ldha Atp5pb Tns1 Eef1b2 Tmed10 Prps1 Prdx2 Selenop Gal Aldh6a1 Rack1 Serping1 Anp32e Nit2 Akr1b1 Vps51 Cryz Cox5a Atp5mc3 Smco4 Crtap
Serp1 Hp1bp3 Kctd6 Btbd1 Parp2 Ube2l3 Cd63 Rps8 Clta Atp5po Hspa2 Hk1 Tollip Smim14 Clp1 Cisd1 Prpsap2 Ak3 Lage3 Gdi2 Sec11a Pole4 Pon2 LOC120102456 Mal2
Trim28 Cfl1

Down-regulated or lower (248):
Bsg, Urod, Ints13, Tbca, Prodh2, Uqcc2, Park7, Gpm6a, Mrps23, Zbtb7a, Selenoh, Son, Rps3a, Mgmt, Nfe2l2, Psmb7, Dcxr, Mrps33, Mtarc2, Flna, Mfn2, Lzts2, Cox14, Eif2s1, Inhbe,
B3galnt1, Sparc, Acsm2, Decr1, Mrpl43, Uty, Depp1, Macrod1, Prph, Add3, Arpc1a, Rps10, Cstb, Ibsp, Psma4, Trappc5, Psma6, Mrpl32, Uba2, Banf1, Fgf9, Pop5, Tagln, Acaa2, Rpp14,
Mgst1, LOC302085, Rpl12, Dis3l, Slc22a18, Timm10, Tagln2, Espn, Cul3, Mrpl16, Cndp1, Slc22a1, Sult1a1, Mrpl18, Gsta3, Mpc1, Yipf1, Rpl35a, Mrpl41, Rpsa, Fth1, Mxd4, Ankrd13c, Mrps25, Klf9,
Tyrobp, Lamtor2, Use1, C5h1orf210, Scnm1, Ccnt2, Pfdn5, Ggh, Stt3b, Vps29, Ndufb8, Psph, Ddc, Nedd8, Asxl1, Rmi1, Grhpr, Ccng1, Diaph1, Gda, Map3k12, Rpl32, Kdm5b, Grpel1, Rpl23,
Atp2b1, Sult1c2a, Hrg, Fahd2a, Dpp7, Eef2, Tmcc2, Pxmp4, Chd1l, Pth, Eps8, RGD1563521, Ncbp1, Ldhal1, Enpep, Dgkg, Ephx2, Gpr21, Rhoc, Alas2, Rnls, Dao, Hspa8, Rps6, Msrb1,
Creg1, Anapc2, Fmc1, Retsat, Gadd45gip1, Rps19, Pdpk1, Atp5f1c, Atp6v0b, Cox7b, Uqcrc2, Atrnl1, Gsta2, Rpl39, S100a16, Tmed7, Tff3, Psmb3, Acadl, Dnaja2, Anxa1, Tmem256, RGD1564906, Hddc2, Prkd3,
Lias, Tmem223, Pgcka1, Churc1, Bola1, Ybx3, Cpeb4, Fxyd2, Ndufv2, Gpx8, Bnip3l, Rab5if, Med1, Ubxn6, Trio, Sars1, Scn4a, Marcks, Psma5, Tnc, Fbxo9, Washc3, Gnmt, Tpm2, Tubb4b,
Gbe1, Cdc50a, RGD1565157, Acsl4, Bend5, Ube2b, Mmp2, Cops4, Rpl6, Hspe1, Dnpep, Ndufa5, Lman1, Msl2, Cmbl, Psmc2, Eif5, Cdk1, Ttc1, Rps17, Txn1, Lamp2, Cltrn, Cdk19, Baz1b,
Nfib, Acy1, Nme2, Erlin1, Ctsh, Dnajc15, Btf3, Glod5, Zfp36l1, Pacc1, Cops9, Nf1, Commd6, Vegfa, Gadd45a, Marchf6, Mrps7, Sar1b, Cib1, Ran, Gtf2b, Samm50, Chchd3, Rnaset2, Atp6v1f,
Secisbp2l, Rps11, Rps20, Ncoa1, Vim, Slc4a4, Irf2bpl, Cops6, Capn15, Alcam, Cxxc5, Nlgn2, Ltap1, Ubl3, Acp2, Khk, Laptm4b, Bckdhb, Mrpl53, Wbp1l, Hadh, Hao2, Rbis
